Organism: Homo sapiens
Source: Harmonizome dataset Tahoe Therapeutics Tahoe 100M Perturbation Atlas
Set type: drug perturbation
Association: gene-drug perturbation associations by differential expression of gene following drug perturbation
Measurement: gene expression by RNA-seq

Increased expression (100):
FTH1 VEGFA B2M ZMYND8 NDRG1 GBE1 ERRFI1 RNF149 MBNL2 SRRM2 BHLHE40 SREBF2 BCLAF1 P4HA1 ESYT2 PTEN LUC7L3 MBOAT2 DHRS3 SBF2 SORBS1 ABHD2 RAPGEF1 RAD51B DIAPH3
GOLGB1 MKI67 RPS6 KMT2E TMPRSS4 RNF145 AOPEP SEC61A1 KDM4C NEDD9 UTY VOPP1 PCK1 CCNL1 MGAT5 ATP2C2 USP3 DENND4C ARHGAP32 NCOR1 GOLGA2 RPL35A SAMD4A GRK3 YEATS2
GOLGA4 GNPDA1 TXNIP SPATS2L PLIN2 HELZ ZNF395 PDK3 PDXDC1 GRAMD2B SREK1 SLC37A1 RARS1 CDC42SE2 PATJ FHIP1A XPNPEP1 TPR PARP4 RLF THOC2 ARHGAP12 ALPK1 KCTD3 SP3
BNIP3L RBM39 EGLN3 BABAM2 CLMN ARRDC3 KIF16B STK39 FNIP1 MCTP2 FUT8 DSCAML1 ACBD3 TMEM245 BAZ2A ANXA4 CEP95 USP47 ATP11B HSP90B1 SMC4 NBR1 DYNC2I1 CCDC14 COG6

Decreased expression (100):
- UBC (ubiquitin C)
- LMO7 (LIM domain 7)
- INTS6 (integrator complex subunit 6)
- RNF213 (ring finger protein 213)
- HSPA5 (heat shock protein family A (Hsp70) member 5)
- DNAJC15 (DnaJ heat shock protein family (Hsp40) member C15)
- CYP3A5 (cytochrome P450 family 3 subfamily A member 5)
- ANXA2 (annexin A2)
- PERP (p53 apoptosis effector related to PMP22)
- EPSTI1 (epithelial stromal interaction 1)
- PLSCR1 (phospholipid scramblase 1)
- VCL (vinculin)
- RIGI (RNA sensor RIG-I)
- CTNNA1 (catenin alpha 1)
- PKM (pyruvate kinase M1/2)
- MX2 (MX dynamin like GTPase 2)
- AKAP13 (A-kinase anchoring protein 13)
- JUN (Jun proto-oncogene, AP-1 transcription factor subunit)
- MYO1E (myosin IE)
- C6orf132 (chromosome 6 open reading frame 132)
- ZSWIM6 (zinc finger SWIM-type containing 6)
- TJP1 (tight junction protein 1)
- LRCH1 (leucine rich repeats and calponin homology domain containing 1)
- IFI6 (interferon alpha inducible protein 6)
- NFAT5 (nuclear factor of activated T cells 5)
- SP100 (SP100 nuclear body protein)
- MX1 (MX dynamin like GTPase 1)
- EZR (ezrin)
- SPTBN1 (spectrin beta, non-erythrocytic 1)
- RSAD2 (radical S-adenosyl methionine domain containing 2)
- ANKRD10 (ankyrin repeat domain 10)
- GAPDH (glyceraldehyde-3-phosphate dehydrogenase)
- TPT1 (tumor protein, translationally-controlled 1)
- PLSCR2 (phospholipid scramblase 2)
- ELOF1 (elongation factor 1)
- EGR1 (early growth response 1)
- AHNAK (AHNAK nucleoprotein)
- TSHZ2 (teashirt zinc finger homeobox 2)
- SLC12A2 (solute carrier family 12 member 2)
- TNFRSF21 (TNF receptor superfamily member 21)
- MAP7 (microtubule associated protein 7)
- EIF2AK2 (eukaryotic translation initiation factor 2 alpha kinase 2)
- ARL6IP1 (ARL6 interacting reticulophagy regulator 1)
- LAMA4 (laminin subunit alpha 4)
- TMC5 (transmembrane channel like 5)
- ACTN4 (actinin alpha 4)
- N4BP2L2 (NEDD4 binding protein 2 like 2)
- EFNB2 (ephrin B2)
- AREG (amphiregulin)
- SQSTM1 (sequestosome 1)
- ERN1 (endoplasmic reticulum to nucleus signaling 1)
- PARP14 (poly(ADP-ribose) polymerase family member 14)
- IFIT3 (interferon induced protein with tetratricopeptide repeats 3)
- ELF3 (E74 like ETS transcription factor 3)
- SPAG9 (sperm associated antigen 9)
- ARIH1 (ariadne RBR E3 ubiquitin protein ligase 1)
- DDX60 (DExD/H-box helicase 60)
- SIPA1L2 (signal induced proliferation associated 1 like 2)
- CATSPERB (catsper channel auxiliary subunit beta)
- HCN1 (hyperpolarization activated cyclic nucleotide gated potassium channel 1)
- DDX60L (DExD/H-box 60 like)
- POF1B (POF1B actin binding protein)
- LPP (LIM domain containing preferred translocation partner in lipoma)
- STS (steroid sulfatase)
- ETV6 (ETS variant transcription factor 6)
- EPCAM (epithelial cell adhesion molecule)
- GCLC (glutamate-cysteine ligase catalytic subunit)
- LCN2 (lipocalin 2)
- SDC4 (syndecan 4)
- ERBIN (erbb2 interacting protein)
- STK24 (serine/threonine kinase 24)
- RAB7A (RAB7A, member RAS oncogene family)
- TM4SF1 (transmembrane 4 L six family member 1)
- PAN3 (poly(A) specific ribonuclease subunit PAN3)
- MCU (mitochondrial calcium uniporter)
- XAF1 (XIAP associated factor 1)
- MCL1 (MCL1 apoptosis regulator, BCL2 family member)
- EPS8 (EGFR pathway substrate 8, signaling adaptor)
- UBAP2 (ubiquitin associated protein 2)
- NABP1 (nucleic acid binding protein 1)
- S100A10 (S100 calcium binding protein A10)
- PDIA4 (protein disulfide isomerase family A member 4)
- ZNF207 (zinc finger protein 207)
- HLA-E (major histocompatibility complex, class I, E)
- YWHAZ (tyrosine 3-monooxygenase/tryptophan 5-monooxygenase activation protein zeta)
- IRS2 (insulin receptor substrate 2)
- TM4SF19 (transmembrane 4 L six family member 19)
- SOX9 (SRY-box transcription factor 9)
- IFIH1 (interferon induced with helicase C domain 1)
- TMSB10 (thymosin beta 10)
- NCKAP5 (NCK associated protein 5)
- ST14 (ST14 transmembrane serine protease matriptase)
- SETX (senataxin)
- NCOA7 (nuclear receptor coactivator 7)
- SMAD3 (SMAD family member 3)
- TSC22D1 (TSC22 domain family member 1)
- HKDC1 (hexokinase domain containing 1)
- HNRNPA2B1 (heterogeneous nuclear ribonucleoprotein A2/B1)
- PHF3 (PHD finger protein 3)
- STAT3 (signal transducer and activator of transcription 3)

Gene list: Finasteride_COLO 205
Finasteride perturbation in COLO 205 cell line (Tahoe Therapeutics)
